Organism: Homo sapiens
Source: Harmonizome dataset LINCS L1000 CMAP CRISPR Knockout Consensus Signatures
Set type: gene perturbation
Association: gene-gene associations by differential expression of gene A following perturbation of gene B
Measurement: gene expression by L1000 assay

Increased expression (249):
AMIGO2, HSPA1A, CXCL13, ASS1, CHAC1, SLC38A1, HSPB1, TIMM22, COQ8A, GPRC5A, PEG10, GALNT1, IKBKE, MICAL2, WDR7, METRN, POU2AF1, INPP4B, TRAPPC3, HSPH1, MAP7, TFRC, KRT7, KRAS, GALNT2,
NVL, NCOA3, UPF2, DEPTOR, MLLT3, CXCL9, SNAP25, TNS3, PTGDS, GBP2, GOLIM4, QPRT, MBL2, MMP11, PACSIN2, DEPP1, ZIC1, SPIB, MYBPC1, PAX5, RFTN1, PLXND1, FTH1, JUNB, CXCL10,
COL4A5, KLHL24, MBOAT7, NCDN, CD9, BIK, CKM, DKK1, P4HA1, SLC26A2, MS4A1, KRT81, TES, STK26, TRIB2, LYN, WASL, CD79A, SMAD3, RAD23B, AMDHD2, TSC22D1, PARP12, TRIM37, L1CAM,
PLEKHA5, DDAH1, TIMM17B, CDH1, TTN, TNFRSF17, EFHD1, BBX, IFIT1, DNAJB2, DLK1, CAPN3, H2BC5, H2AC8, PTP4A1, HIRA, ARHGEF18, BST2, TRANK1, LBH, HSP90AA1, CTSZ, ZHX2, IPO13, CTSD,
MZB1, CTSA, SMURF2, PLXNC1, RHOB, RND3, GALNT3, MAPK1IP1L, MCOLN1, SOCS2, LCK, ZNF91, RNF6, WASHC4, WARS1, WT1, SWAP70, SVIL, TIPARP, SUPV3L1, KLHL41, ANK3, CDH18, TNFRSF12A, PTK2B,
NARS1, CD8A, EFR3A, TRAF5, KRT17, ZNF395, PFKP, CHGA, PLXNB2, RNF167, SMARCA2, PLK2, PTRH2, H2AC6, PIM1, RBM34, EPS15, RAP2A, CAMK2N1, VPS4B, SERINC5, FXR1, ARHGEF9, RELB, WFDC1,
THBS2, GALNT14, NEAT1, HTRA1, APOBEC3B, SNX7, GPER1, GATA6, EIF5B, UPK1B, CXCL11, MKNK1, EAF2, IRAG2, SAMD4A, ST3GAL1, ATP6V1D, CEL, PLOD2, ELF5, CACNA1A, TNNC2, GLS, GRIA2, RBPMS,
MYL1, PUM3, ISG15, CRABP1, SH3GL2, LEF1, MFGE8, ACTA1, CD27, ERBB2, PFN2, PLAAT4, SNAI2, WDR45, RANGAP1, SOX4, SPRED2, AP5M1, RGS2, ZCCHC2, GPRC5B, FAM53B, TPP1, CHGB, EML2,
TOGARAM1, VAMP2, RAI14, NOTCH1, PLCL2, MARCHF6, ACP5, SIK1, MYL2, IFIT2, PDHX, STAT1, TXNIP, SEPTIN9, PLAAT3, PEX26, FAM30A, OCRL, TXLNA, C2CD5, SERPINB8, MITF, ITSN2, RABGAP1, YARS1,
INA, AHSA1, MYBPC2, KMT5B, ANXA4, CAPRIN2, ATF7IP, TNKS2, OSBPL10, VGLL4, CNOT4, CSDC2, SCRG1, TXNRD1, LHPP, ACTC1, SPINT2, MYOZ2, IDS, FAM117A, MB, GPATCH2, GULP1, FNDC3B

Decreased expression (250):
CA2, LSM5, FABP5, AZGP1, FABP4, CXCL14, TMSB15A, CSTA, HBB, CFD, ARID4A, PTPRN2, CEACAM5, CPVL, FCGBP, CD36, IGFBP2, LCP1, CD320, CYP4B1, ADIPOQ, POLR2D, UCHL1, DEFB1, ADO,
CPE, MT1E, NPIPB3, EIF5A, ARG2, EGR2, CEP15, VCAN, CST3, SYBU, COL3A1, RPS4Y1, WFDC2, NIBAN1, ID1, GSTP1, THBD, PRDX2, FKBP1B, CES1, PTGER3, MSMB, FGFR1, SELENOP, BEX1,
ANXA3, FHL1, DPT, AGTR1, MUC5AC, CYP2B6, CASP2, RPS6KA2, OLFM1, CXCL12, FSTL1, MT1M, TWIST1, GGH, CAV2, AKR1C2, FGG, NRN1, LYVE1, ID4, LGALS13, CXADR, TFDP1, G0S2, HS3ST1,
CEACAM6, AQP1, NETO2, CD93, UGT2B28, HOXB2, SPARC, PSRC1, SERPINB4, CRABP2, AKR1C1, SRSF1, POSTN, SPAG16, MDFIC, ADGRL4, GET1, GSTA4, RNASE1, CHI3L1, RGCC, NTS, FCER1A, GUSBP3, NQO1,
NME4, RPA3, AKAP12, PCCA, SERPINB3, FASN, HIGD1A, SMAGP, CDH2, NOTCH2NLA, GNAI1, DYNLRB1, PHLDA1, ANOS1, HEBP2, LYZ, CLDN5, MMP3, KRT15, MXRA7, CALML3, FOXG1, DCXR, FLNA, NMU,
IMPA2, F2R, LOX, RAPGEF5, P4HB, FERMT2, RGS1, NDN, RPL10, ANPEP, ADH1C, CHRDL1, EFEMP2, TFPI, PGD, POLE2, CDO1, GPR183, CDH5, GLUL, NREP, GNAL, EMP2, HEY1, VWF,
MUC4, NFKB2, SCAND1, ACAT2, HS2ST1, EFEMP1, ILK, DHCR7, MYO1B, ADGRL2, CYP2A6, NUSAP1, DHRS9, HACD3, IL13RA2, DDX11, SPON1, FZD6, HYAL1, RNASE6, PLIN1, SHMT1, PFKFB3, TNS1, STEAP1,
TCN1, MAD2L1, HMGB3, C7, DAXX, SRGN, SEMA3G, HAUS2, PCOLCE, CCL20, HHEX, ALDH3A1, GAA, FKBP5, CD99, KRT1, SEC61G, DHCR24, RFC2, GSTA1, CFH, PGC, CREBZF, YTHDF1, RBBP8,
SLC35G2, DLD, KLK8, HP, UNC13B, EDN3, ERGIC3, FAM107A, LY6D, TGFBR2, PCSK5, ME2, DDHD2, ALDH2, ABCA8, NDUFS4, KRT2, NID1, CPNE1, CCND2, MCAM, KRT5, CLDND1, CYBA, BCHE,
GPD1L, MNDA, MEOX1, SOX11, PUF60, CXCL6, SORBS1, IFRD2, POLR2L, FAM171A1, PDE4B, CFI, SPRY1, BATF3, C8orf33, AKR1B1, TMEM204, EMP3, HOXC6, HLA-B, RNF138, SLC43A3, ADIRF, IGFBP5, KIF2A

Set: REN
renin. Renin catalyzes the first step in the activation pathway of angiotensinogen--a cascade that can result in aldosterone release,vasoconstriction, and increase in blood pressure. Renin, an aspartyl protease, cleaves angiotensinogen to form angiotensin I, which is converted to angiotensin II by angiotensin I converting enzyme, an important regulator of blood pressure and electrolyte balance. Transcript variants that encode different protein isoforms and that arise from alternative splicing and the use of alternative promoters have been described, but their full-length nature has not been determined. Mutations in this gene have been shown to cause familial hyperproreninemia. [provided by RefSeq, Jul 2008] (NCBI Entrez Gene Database, 5972)
Link: https://ncbi.nlm.nih.gov/gene/5972
